Gene list: Cabozantinib (S-malate)_J82
Species: Homo sapiens
Database: Harmonizome dataset Tahoe Therapeutics Tahoe 100M Perturbation Atlas
Description: Cabozantinib (S-malate) perturbation in J82 cell line (Tahoe Therapeutics)
Set type: drug perturbation
Association: gene-drug perturbation associations by differential expression of gene following drug perturbation
Measurement: gene expression by RNA-seq

Increased expression (100):
HLA-B, SLC12A8, SRRM2, HLA-A, SMAD3, PLIN2, SQSTM1, N4BP2L2, LRMDA, ZBTB20, ADM, SCD, OPTN, EIF1, NCOR2, MYH9, FNIP1, MBNL2, FTL, KTN1, DPYD, SMYD3, KLHL24, B2M, C6orf62,
DSCAM, RNF213, NR6A1, MBNL1, SETD5, TNS3, RPS6, ACTG1, B4GALT5, MECOM, FLNB, PODXL, RAD51B, PDE4D, PHF21A, GATA2, LPP, HERC4, GNPDA1, ZNF841, ATXN1, PGK1, SULF1, AOPEP, NUMA1,
TIMP2, PHF3, COL5A2, KRT18, ASPH, CEP250, ZNF148, AFAP1, IGF1R, BRD4, LUC7L3, NCOA3, PACS1, PCCA, NBEA, AUH, PLEC, IFITM3, SBF2, NSMCE2, EXOC4, MIDEAS, ENO2, ABI3BP, BRD2,
HLA-C, IMMP2L, DEK, ANKRD10, HLA-E, SPTAN1, ATP2B1, PRRC2A, MPRIP, ZNF638, MLLT10, YEATS2, RPL23, CTSD, MARCKS, HPS3, RICTOR, ARID1B, PHC3, AFF1, RPL21, BCAS3, SRSF4, MBD5, LRRFIP1

Decreased expression (100):
SERPINE1, PLOD2, EXT1, HSPA5, NALF1, CD44, ERBIN, TRIO, F3, PHLDB2, TXNRD1, DCBLD2, SMURF2, KLF7, AKAP12, ETS1, PALM2AKAP2, ELL2, CXCL8, MT2A, HSP90B1, ABL2, MICAL2, PLCB4, ARF4,
ANXA2, WNT5B, IL6ST, MORF4L2, CCBE1, HSP90AA1, GBE1, CCND1, UAP1, RBMS3, NFKBIZ, SIPA1L3, ITGB1, DIAPH3, CANX, IGFBP3, THBS1, HSP90AB1, MB21D2, CMSS1, DDAH1, IPO7, PPME1, DDX5, STARD13,
DTNA, SEC22B, TSC22D2, CALU, HIF1A, VGLL3, SENP5, HEG1, NEDD4L, NPPB, MAPK8, CDK17, LDHA, TUBB, IER3, SAMD4A, YWHAE, CAVIN1, LATS2, FOSL1, HNRNPA2B1, SH3RF1, ARL6IP1, PSMD14, NUP153,
LAMP1, NOP58, MYL12B, IQCJ-SCHIP1, SLC4A7, HMGB1, TUBA1B, CALM2, RRBP1, GNAS, GAPDH, KLF6, IPO5, ERRFI1, SRGAP1, SCFD2, CSE1L, ATP13A3, DIS3, RBM39, VEGFC, OXTR, SLC16A3, LIMA1, SEC31A
